Organism: Homo sapiens
Source: Enrichr library RummaGEO DrugPerturbations 2025
Set type: genes differentially expressed after treatment with a drug or compound
Resource: https://rummageo.com/

Up-regulated or higher (438):
PADI2 ZSCAN30 CC2D1A INHBE H2BC12 SLC16A3 EME2 DMPK MEPCE GDPD5 STAT3 MXD1 KCTD13 KRT80 GPCPD1 SURF4 MYLK FRY RAPGEF1 BAIAP2L2 CNN2 GPR65 HEATR3 ATOH8 PLEKHA6
SUSD2 ZNF239 SQOR MILR1 MARK4 ATP8B2 AKT3 BMERB1 ZNF318 STC2 GPT2 MFSD12 DMRTC1 SEMA6B SLC16A13 SLC7A11 CDCP1 ANKRD13B FGF19 ZNF621 PODXL CDK2AP2 TECPR1 ADAMTSL4 FHAD1
MKNK2 RNF19B UTP4 ITGA3 CALHM2 BDKRB2 EHBP1L1 ZNRF1 SEC61A1 SLC25A25 LPCAT4 ADCY1 COTL1 ARHGEF2 TANC2 RASA3 FLNB IP6K3 WNT4 HSPA13 KRT7 CLMN MFHAS1 DNAJB9 PRKAG2
CORO1A MAP1B CREBBP NFKBIL1 DHRS3 RIPOR1 ELFN2 TIMP3 FAM107B FBXW5 STK10 CEBPG MEGF6 OLFML2B SKIL HYOU1 SF1 PXDC1 TNXB CKAP4 CLMP RNASE12 TMEM65 CLIP2 TRIB3
B3GNT3 ADRB2 CD68 AGFG1 SLC16A1 TSEN54 CORO2A RGS3 IL1A MUC20 F12 MOGAT3 AARS1 NPRL3 DNAH11 PDIA4 EVA1C ABLIM3 LAMA4 NOMO3 CYP24A1 NES PIGA MGLL MTSS2
WDR31 HM13 DNAJB11 PCDH1 TRERF1 DDIT3 DNAJC3 DNAJC25 ASPNAT ELOA FLYWCH1 LCN2 ZNF354A GDF15 DLG5 HBEGF MYO1E RAB35 CLPTM1 WFDC10B SLC1A5 THBD IL1RN XDH IQSEC1
KDM4A CCDC88C OSMR PRSS8 SLC27A4 BEGAIN NKPD1 CCN5 TOX4 ZNF763 RAI14 CHRNA2 ANXA3 GFPT2 BCAR1 PSPC1 NOMO1 ZNF503 PLCD3 ZMIZ1 KANSL3 PTPRH SPATA17 MSLN MLST8
PHLDA1 MIDEAS P2RX5 PADI3 SERINC2 ATP11A TMED7-TICAM2 SIAH2 MOCOS SEC14L1 BAIAP3 KDF1 RAPGEF3 CD44 ERGIC1 SYNJ1 RAB26 COPG1 CFB PTPRJ ADORA2A EXOC3L4 SKIC2 ZYX OSBP2
GPSM1 DBNDD1 SYVN1 LPAR3 NBPF1 LBP NANOS1 CYP26B1 TMEM109 ATF3 TPM4 PLEKHM2 PGPEP1 ACLY FICD LGALSL TAC4 KRT18 PARD6A EPHA10 PTGES SLC35F6 PROSER2 RNF187 SMAD3
CXCL16 SOX7 TSPAN9 FIBCD1 PIDD1 TINCR SECTM1 BCL3 FUCA1 FGF21 TNFRSF12A ZCWPW1 INPP5D ENDOD1 PITX1 HSPA5 SLC39A14 ZNF839 C6orf132 BICDL2 CSRP1 TNFAIP2 HSF1 ADGRA2 KRCC1
SH3PXD2A NGFR EPHA2 KDM4B PITPNM1 ESR2 EIF5 ICAM1 IZUMO4 VAT1 IGFBP4 L1CAM CDK20 SLC7A1 CBX4 ENO2 C3 ATP2C2 POLDIP2 GRINA TRAF3IP2 SH2B3 PLEKHA4 ALAS1 COL4A3
DENND1A IDH2 PRG2 PPFIA1 PAPSS2 FBXO17 HERPUD1 HAS3 PLIN4 SLC1A4 FAM222A FZD10 NDEL1 GPR52 SLC7A5 HSD3B7 PPP1R12B PDIA6 EFHD2 RHOF ATP6V0E2 COXFA4L3 PSD4 GLI4 MIB2
EML2 DUS4L-BCAP29 GSE1 ZFAND2A NFXL1 TGM2 STX12 CTSH SHE FAM161B FARSA SLC25A42 P4HB BOP1 FAM120AOS SEC24D RHBDF2 ACAP2 HSP90B1 ENTPD6 CREB3L2 RUNX3 SYBU ITPRIP TLCD2
MCFD2 HR ADM2 ZNF852 LHX6 CHAC1 TSKU AMOTL2 SLC16A5 STXBP2 SLC38A12 NRIP1 SPOCK2 VASN MICOS10-NBL1 NAA60 SNAI1 UPP1 DOCK5 ACTN1 CACNA2D1 SH3TC2 SERPINB4 CDH5 RUBCN
UNC5B KSR1 XBP1 UBR4 SEMA4B SSRP1 GLI1 SNAI3 PPL MLXIPL RHOD SACK1A SARS1 KCTD17 SYTL2 SDF2L1 SEPHS2 DNMT3B ZFAND3 FBLIM1 ST3GAL4 GKN1 VWA3B MMP28 ABCA2
SFPQ STAT5A ERN1 HKDC1 KRT17 SIL1 MAN2A2 PTGS1 IL13RA2 EPS15L1 DVL3 GAS6 KLK4 CRABP2 TRABD2A ALDH1A3 BCKDK SATB1 HLA-B KRT23 SLPI VSIR SPTAN1 PDZK1IP1 ATP13A2
SLC2A1 SESN2 HID1 SPRY4 GFPT1 LOXL4 ZNF774 ZNF30 ETV4 FAM131B GAB2 TPM1 MELTF TRIM46 PROC VEGFA TMPRSS4 AIFM2 FAM220A SLC12A8 CBARP CRAT CALR HLA-F TAF3
PROSER1 PYGB TNNC1 SEC24C FOXJ1 ALDH1L1 SYNGR3 TNIP1 CERS2 SAA2 MPP2 N4BP3 SLC48A1

Down-regulated or lower (454):
MCCC2, TUSC3, ASPH, SPAG6, RPSA, HP1BP3, ARL6IP5, CHORDC1, FITM2, SPARC, SEPTIN2, ERG28, CALM3, CSTF1, ZFC3H1, CEP290, ECH1, KIF22, PTPRK, ERAP2, RABGAP1, PROKR2, XRCC6, CHST15, MSMO1,
C6orf120, SLC16A4, TRPC5, OSBPL1A, MN1, FDPS, CAMKK1, NPNT, FBXO30, LPGAT1, NRARP, PCDHGB5, PARP1, CKS2, VBP1, ENTPD7, ACSL1, SAFB, TCAF1, MXD3, SLITRK6, EYA3, TMT1A, ANK2, TUBB,
PARP11, CMBL, SESN3, ATP11C, UGT8, MMD, OR4K13, ZBED6, DDX47, NLN, METTL14, RASSF3, PLS3, PLEKHG6, TMTC4, LSAMP, SELENOP, LUC7L3, CASP10, XRCC5, ZNF207, ABCC2, GTPBP6, AMOT, EGF,
LONRF1, NACC2, DEK, C9orf72, BCAT1, RAB5IF, NEMF, FAM20B, EPB41L4A, AKAP10, RSF1, DAND5, EPM2AIP1, OGT, RASA2, VDAC3, DIO2, KNTC1, TMEM69, GALNT15, ATP5F1C, SIN3A, CTNND2, HSD17B4, EPHB6,
HMGB2, SNX9, ANK3, EEF1A1, GPC4, COIL, PRDX5, NPR2, SUCO, CHD6, CEP43, H2AZ1, DDX1, NR3C2, STAT1, HMGXB4, OGA, EIF5AL1, UBE2B, HSPD1, VPS8, TIA1, UBFD1, RHOBTB3, ERVV-2,
DHFR, DYNLL1, THUMPD1, S100A10, B3GNT5, GOLIM4, LRP11, HOXA13, ZNF367, CKS1B, GAGE12G, DAZAP2, TCERG1, TENT5B, CHTOP, ZNF654, ANXA8L1, PAPOLG, ASPM, ELAPOR2, ZBTB11, NDUFAF7, GTSE1, RAB22A, KLHL9,
PNN, N4BP2L2, USP12, PLEKHG7, SOX4, EEIG2, HMGCR, ATPAF1, ASF1A, TTC23, ELOVL5, DNAJC7, CENPK, FASTKD2, PARP8, GTPBP8, USP21, ESR1, SLC44A5, LINS1, MAGEA3, CD200R1, UBP1, RBFOX2, IMPACT,
MMP26, NRAS, EZH2, IARS2, SNX5, AUTS2, TTC14, FIBP, RBM39, KPNA2, TASOR, LGR4, ADGRG6, ETAA1, ADD3, JADE2, AURKB, SORBS1, HADHA, UBE2N, NCAPG, SLC39A9, PARP9, HNRNPLL, MAN1A1,
POU2AF3, LZTFL1, FUNDC2, AAAS, FBXO5, TUBA1C, ALG14, ATP2B4, DUSP19, MFN1, CSDE1, LAMTOR4, HMGCS1, ZMYND11, RNASEL, BPHL, POU2F1, MIS18BP1, PANK1, UFD1, QKI, RPS6KA5, CGGBP1, UGT1A6, SAMM50,
JKAMP, TCP1, RRM2, TGFBR3, ARID4B, BTNL9, RPS4X, SREK1, GPRC5C, TAGLN2, OR51B4, GAGE12F, EIF3L, SRSF1, CCAR1, KLF11, CD109, PLEKHG1, NDUFC2, INSIG1, GFM1, OAZ2, AP5M1, FDFT1, VKORC1L1,
ZNF682, C11orf58, CHIC1, HADH, CTDSPL, ANG, IDE, CCNL1, MKI67, CENPE, PSIP1, PLAC8, CCDC14, ATRX, SERPINB5, PRUNE2, SOCS5, EIF4A2, ZDHHC6, TM4SF1, LRIG1, ATP5MC3, TARDBP, POLA1, CXXC4,
CIP2A, HBP1, GAGE12J, IDI1, HSPH1, IRF2, DHX9, RAB33B, SRRM1, CECR2, DCAF1, SRSF5, CLIP4, SPC25, H3-3B, ZNF511, SF3B1, RADX, TMEM129, CPT1A, ADH1C, TMEM230, ARL9, LAMA4, MBNL1,
DHX35, GPX2, ANKH, PRPF38B, RFWD3, H2AX, H2AC6, NOTCH2NLR, FNBP1L, MBTPS1, AURKA, C2orf42, CITED2, MOCS3, CDCA3, HSPA1A, TTK, PCMT1, KIF14, MYH14, DNM1, HNRNPF, DPY19L1, ZNF709, TSPAN8,
GABRE, SELENOW, LMO2, IGFBP2, ZNF24, DNAJC13, EIF4A3, PTPRQ, NID1, HSPA1B, MYBL2, PCNA, TPGS2, CEP135, EXOSC6, SMC4, ATP5PB, CASP3, CMAS, HNRNPH1, CEMIP2, NPHP3, CARNMT1, ATP5F1B, HYLS1,
DHFR2, TUG1, GLYAT, CREBZF, SRSF2, TSC1, SDC4, PLK4, EGR1, QRICH1, GNG10, NDUFB6, ST13, ETNK1, NLRP8, YWHAB, SUMO2, DCBLD1, SLC44A1, PPP1R21, SP2, GABPA, POLK, H2AZ2, GPD2,
KTN1, CDK1, PERP, SNCAIP, NIPSNAP3A, SRSF4, MARCHF7, ZMYND8, SNX13, ALPK1, DNAJB6, PDCD2, MAPKAP1, WDHD1, DDX46, TOPBP1, PEBP1, CCN2, KCNS3, PRPF40A, NASP, COXFA4, PDCD6, PBX1, CTSZ,
TIMM8B, OGFR, GNPAT, HSP90AA1, NUCKS1, LSM6, SDSL, FECH, NR1D2, ADGRA3, HSPA1L, NRDE2, CD9, RBM25, KIF13A, ING3, PRP4K, ADGRL2, NUP153, CABYR, MCCC1, FLRT2, MCM9, CENPF, HSD17B12,
SAE1, IMPDH2, RSRC2, CCNG1, TICRR, HNRNPH2, TSPYL1, RPL3, HSPA8, TK1, TYW3, TUBA1B, BACE2, CABLES1, BRD8, SCAF8, SFT2D1, NFYA, PNISR, TCFL5, CD59, FGF1, CCNA2, WDR72, SHMT1,
DDTL, MED23, DCPH1, NAA15

Set: GSE229973 4 V 2 CISPLATIN HUMAN
Study: GSE229973
